# BRD-K79131256_-666_MCF7_24.0_h_10.0_um

Organism: Homo sapiens
Source: Harmonizome dataset LINCS L1000 CMAP Signatures of Differentially Expressed Genes for Small Molecules
Set type: small molecule perturbation
Association: gene-small molecule associations by differential expression of gene following small molecule perturbation
Measurement: gene expression by L1000 assay

Increased expression (75):
MMP9, ALDH1A3, CXCL8, MT1E, H3C10, SEC62, SERPINE1, CD9, PRKAR2B, MT1F, FLRT2, CAV2, MYL1, MEX3D, LGALS1, RNF11, FSTL1, SLC39A8, AXL, MT1HL1, ACTA1, CCN2, FOSL1, AMFR, CAPN2,
IRS1, EMP3, KIF20A, CDKN1A, THBS1, INHBB, MT1X, IGFBP7, TPD52L2, CTSZ, CST1, STXBP2, IL7R, TNNT1, XIST, APOD, H3-3B, TIMP1, SMPX, ALCAM, HOMER3, ATP5PD, TUBA4A, TPM1, VCAN,
PLXNB2, H2BC21, MIR22HG, TPM4, GLIPR1, H2AC6, SPARC, 1060P11.3, H1-2, SMAD3, CAV1, ZYX, MT1G, TGFB1, PPFIBP1, H2BC4, CRIM1, MYBPC2, NRP1, DKK1, MT1H, AURKA, TNNI2, CCN1, PLIN3

Decreased expression (75):
AKR7A2, GLS, H2AX, CDCA4, CDK1, CPNE3, FMO2, ADH1B, CCNF, DTL, TACSTD2, MCM2, NET1, RNASE4, ENO2, TOP2A, SMC2, AKR1C2, VLDLR, HSPA6, UCP2, TCIM, KIF2C, SCD, MTHFD2,
TFF3, IDH1, TOMM70, DNAJB1, UBL3, CDKN2C, UGCG, C3, MUC1, ZNF410, SLC19A2, TMPO, UBE2A, ATP1B1, ASCL1, TENM4, TUBB, MAGED1, FEN1, PRKCD, TMED10, AKR1C1, TFRC, UBE2C, GNPDA1,
TOPBP1, CHEK2, HILPDA, SELENOP, SCGB1A1, XBP1, ATF6, MSH6, PCNA, B3GNT1, EGFL6, MBP, HADH, AKR1C3, GATA3, ZWINT, MELK, GINS1, TMEM100, FIS1, HES1, AKR1B10, DDX3Y, KDM5D, MCM6
